# Analyses Pitx2 Fetal Neonatal GSE114231 1

Organism: Mus musculus
Source: Enrichr library RNAseq Automatic GEO Signatures Mouse
Set type: genes differentially expressed between conditions of a GEO RNA-seq study

Up-regulated or higher (249):
3425401B19Rik, Acer2, Ackr3, Aco2, Acot4, Adcy2, Adgrg1, Aff1, Agl, Ahnak, Akap13, Alpl, Ammecr1l, Amy1, Aqp1, Arhgap44, Arrdc2, Art5, Asah2, Asb18, Atoh8, Atp9a, Bach1, Bcl2l1, Bcl2l13,
Btbd7, Capza1-ps1, Casr, Cd101, Cep85l, Ciart, Ciroz, Clip1, Cmya5, Col17a1, Coq10b, Cpm, Crkl, Cttnbp2nl, Ctxn3, D2hgdh, Dcaf6, Dclre1b, Ddi2, Ddit4, Depp1, Dgkd, Dnai7, Dnajb1, Dnmbp,
Dusp16, Eef2, Eif3j1, Eif4ebp1, Eif4ebp2, Epg5, Ern1, Erf, Fam131a, Fam13a, Fbp2, Fbxl18, Fdft1, Fgfr3, Fmo2, Foxk1, Foxn3, Foxo3, Fscn2, Gabrr2, Garem1, Gata2, Gkn3, GM10040, Gm12663,
Gm14117, Gm14226, Gm15280, Gm28036, Gm3629, Gm3696, Gm37240, Gm45234, Gm5537, Gm9726, Gm9755, Got2-ps1, Gpam, Gpatch2l, Gpr179, Grb14, Gtf3c4, Gys1, Hdac4, Hectd1, Hecw2, Hif1an, Hipk1, Hipk2, Hmga1,
Hspa1a, Igfals, Ipo13, Ipo5, Ipp, Irs1, Irs2, Isoc1, Ivns1abp, Jade2, Jaml, Kcna5, Kcnn3, Kcnq5, Klhdc1, Klhl21, Klhl28, Klhl34, Kremen1, Ksr2, Lamc3, Lmod1, Lnpep, Lnx1, Lpin1,
Lrrc2, Lrrc8a, Ly6c2, Maob, Map3k6, Gck, Med26, Mgat4a, Mgst1, Mlxip, Mn1, Morc2b, Mpeg1, Mrip-ps, Mroh1, Msrb1, Mybpc1, Ndst1, Neu3, Nos1, Npy1r, Nr2c2, Nr4a1, Nr4a3, Nrip1,
Nt5c1a, Nt5dc3, Nudt18, Oplah, Otof, Otud7b, Oxsr1, Pakap, Pcdhb16, Pcdhb20, Pcdhb5, Pcnx1, Pde4b, Pde4d, Pdpk1, Pdpr, Pdxk, Peli2, Per1, Per2, Pik3cd, Plekhd1, Plin4, Plxna2, Pm20d2,
Ppp1ccb, Ppp1r10, Ppp6r2, Prima1, Prune1, Pstpip2, Ptpn3, Rab42, Rassf8, Rnf144b, Rnf150, RP23-218K15.5, Rps2, Rps6ka5, Samd4, Sec31b, Sema3g, Senp5, Serpine1, Sgcd, Shld2, Shmt1, Skil, Slc10a6, Slc15a5,
Slc1a1, Slc20a2, Slc23a2, Slc25a25, Slc35e1, Slc60a1, Slc8a1, Slc9a7, Smcr8, Smyd2, Snrk, Sntb1, Sorbs1, Spns2, Spsb1, Stab2, Ston2, Svil, Synpo, Taco1, Tango2, Tcap, Tes, Tigar, Timm29,
Tmem127, Tnrc6c, Tns2, Tob2, Tpm3-rs7, Tsc2, Tulp4, Uprt, Vwa8, Wasf3, Wbp1l, Wee1, Wfikkn2, Yipf2, Zfp106, Zfp236, Zfp592, Zfp609, Zfp641, Zfp652, Zfp710, Zfp790, Zhx3, Zscan25

Down-regulated or lower (250):
1110038F14Rik, 1500009L16Rik, 4930529C04Rik, 9930012K11Rik, AC152063.15, Ackr1, Acsl3, Adam33, Afdn, Akap5, Akirin1, Aldh1a7, Alox12, Aplnr, Apol10b, Aqp7, As3mt, Bcat1, Brip1, Bst2, Btg3, Cavin3, Ccdc134, Ccdc32, Ccdc34,
Ccdc85b, Ccl24, Ccn4, Ccr1, Cd247, Cd38, Cdk15, Cisd3, Cish, Cited2, Cited4, Ckap4, Cks1b, Clec10a, Clec1a, Cmpk2, Cntn2, Copz2, Crtap, Csf1, Csrp2, Ctcfl, Cyp26b1, D030056L22Rik, Dab2,
Dhrs3, Dipk2a, Dnajc17, Duox2, Dusp23, Dynlt1b, Eeig1, Eif4ebp3, Elob, Emx2, Ephb3, Etaa1, Exo5, Fam110d, Fam124b, Flrt3, Foxs1, Gale, Gatm, Gm10778, GM13225, Gm13302, Gm14295, Gm14305, Gm15304,
Gm15427, Gm17040, Gm19065, Gm20605, Gm3752, Gm4034, Gm42715, Gm4332, Gm4742, Gm5766, Gm5909, GM9747, Gm9790, Gmnn, Gnal, Golt1b, Gpr21, Gpx8, Gys2, H4c16, Hacd2, Hcar1, Hexim1, Hhex, Hlx,
Hmga1b, Hmgn3, Hnrnpll, Hoxa9, Hpf1, Hspa8, Hspb2, Hypk, Dap, Ifi44, Ifit1bl2, Ifnar2, Igf1, Igf2bp2, Igip, Ikzf4, Il11ra3, Il16, IL1F9, Inpp5j, Insyn2a, Iqcb1, Irag2, Ism1, Elk3,
Kcnj2, Kdelr2, Kdr, Kera, Larp7, Lbh, Leo1, Lingo3, Lpar4, Lratd2, Lrrc10b, Lsm7, Lyrm7, Lysmd2, Fez1, Macir, Mcmdc2, Mecom, Med12l, Meox1, Meox2, Mettl1, Mitd1, Mpdu1, Mphosph6,
Mrpl15, Mrpl55, Mterf1a, Muc1, Mybph, Myct1, Myc, Nppc, Nrarp, Nts, Nucb2, P2ry10b, Pcdh12, Pcdhga8, Pcna-ps2, Pecam1, Pf4, Plac9, Plk2, Pltp, Polr2f, Ppp1r14b, Prim2, Prkar2b, Prlr,
Prnd, Psmb5, Ptch2, Ptger4, Ptms, Rab3il1, Rarg, Rarres1, Rassf9, Rcan1, Rem1, Rflnb, Rgs3, Rmdn3, Rnf122, Rnf144a, Rnps1-ps, Rorb, Rp9, Rpl10-ps3, Rpl10a-ps1, Rpl34, Rpl36a-ps2, Rsrp1, Rtl8b,
Samd9l, Sema3e, Sfxn2, Sh3gl2, Slc15a2, Slc16a13, Slc4a3, Slc50a1, Slc6a1, Slc9a4, Slitrk2, Socs1, Socs2, Socs3, Sox4, Sp100, Spa17, Spsb4, Ssr2, Stmn2, Tbxa2r, Tecta, Themis2, Tmem254, Tmem44,
Tnf, Tnfrsf11b, Tnfrsf26, Tnfsf10, Tpbg, Trib2, Tsen54, Tshr, Ttc9, Tusc1, Txnip, Tyms, Uba52rt, Ube2i, Unc5b, Vsir, Wnt4, Xlr, Xlr3a, Zfp185, Zfp36l1, Zfp820, Zfp90, Zfp979, Zfp985

Study: GSE114231
